Organism: Homo sapiens
Source: Enrichr library LINCS L1000 Chem Pert
Set type: genes differentially expressed after treatment with a drug or compound
Resource: https://clue.io/

Up-regulated or higher (45):
- RTN3 (reticulon 3)
- HDAC6 (histone deacetylase 6)
- JPT2 (Jupiter microtubule associated homolog 2)
- NVL (nuclear VCP like)
- AGPAT2 (1-acylglycerol-3-phosphate O-acyltransferase 2)
- CA4 (carbonic anhydrase 4)
- ARHGAP25 (Rho GTPase activating protein 25)
- CLN5 (CLN5 lysosomal BMP synthase)
- JAG2 (jagged canonical Notch ligand 2)
- ENTREP3 (endosomal transmembrane epsin interactor 3)
- ANKRD2 (ankyrin repeat domain 2)
- ATP6V0A1 (ATPase H+ transporting V0 subunit a1)
- FAM120A (family with sequence similarity 120 member A)
- CGREF1 (cell growth regulator with EF-hand domain 1)
- KRT10 (keratin 10)
- CAPN10 (calpain 10)
- GPRASP3 (G protein-coupled receptor associated sorting protein family member 3)
- AKR1C1 (aldo-keto reductase family 1 member C1)
- QKI (QKI, KH domain containing RNA binding)
- DEFB1 (defensin beta 1)
- AGER (advanced glycosylation end-product specific receptor)
- CEBPD (CCAAT enhancer binding protein delta)
- ACO2 (aconitase 2)
- CRH (corticotropin releasing hormone)
- CTSL (cathepsin L)
- GRIK1 (glutamate ionotropic receptor kainate type subunit 1)
- COMMD4 (COMM domain containing 4)
- BHLHE40 (basic helix-loop-helix family member e40)
- GNAI2 (G protein subunit alpha i2)
- FAM131B (family with sequence similarity 131 member B)
- POP4 (POP4 ribonuclease P/MRP subunit)
- CCND2 (cyclin D2)
- FUS (FUS DNA/RNA binding protein)
- GRM4 (glutamate metabotropic receptor 4)
- ARHGEF17 (Rho guanine nucleotide exchange factor 17)
- AMDHD2 (amidohydrolase domain containing 2)
- ALPG (alkaline phosphatase, germ cell)
- DST (dystonin)
- BCAP29 (B cell receptor associated protein 29)
- EI24 (EI24 autophagy associated transmembrane protein)
- ANK1 (ankyrin 1)
- CAPN9 (calpain 9)
- B4GALT1 (beta-1,4-galactosyltransferase 1)
- DENR (density regulated re-initiation and release factor)
- AK2 (adenylate kinase 2)

Down-regulated or lower (32):
GRN, ESR1, DDX5, PTK2B, COPZ2, DLEC1, EIF5A, ANXA5, DAG1, HLA-B, HTR3A, CREBBP, SIRT3, EED, DSG2, CALML4, APC2, C19orf53, MSH6, MTNAP1, DIPK2B, INTS15, BATF, PTPRK, PTPRC,
PAFAH1B3, ACRV1, CLEC7A, TENT4A, HMGCS1, NCK2, COIL

Gene set: CPC006 PC3 24H-calpeptin-10.0
